SOX1
Homo sapiens, Harmonizome dataset CM4AI KOLF21J CRISPRi Gene Perturbation Atlas

SRY (sex determining region Y)-box 1. This intronless gene encodes a member of the SOX (SRY-related HMG-box) family of transcription factors involved in the regulation of embryonic development and in the determination of the cell fate. The encoded protein may act as a transcriptional activator after forming a protein complex with other proteins. In mice, a similar protein regulates the gamma-crystallin genes and is essential for lens development. [provided by RefSeq, Jul 2008] (NCBI Entrez Gene Database, 6656)

Set type: gene perturbation
Association: gene-gene perturbation associations by differential expression of gene A following perturbation of gene B
Measurement: gene expression by RNA-seq

Increased expression (230):
SPMIP3, GMFG, ANXA1, SGPP2, RSPH4A, BIRC3, F5, SCG2, MYH15, C1QTNF7, CDH10, SUN3, LCN12, NXPH4, C7orf57, RSAD2, LAMB4, FGF9, EVPL, OR9H1, NLRP3, SLC31A2, ZNF285, KCNJ5, PTH2,
SLC6A3, SLC5A7, USP26, PNMA5, MS4A4E, PGBDF, AADACL4, KNG1, PAX4, CD300A, XCL2, GLRA3, CPB1, CRYGC, BMP5, AIRE, TMC2, MPP4, TDRD6, GUCY2F, DMRTC1B, TUBB8, ADH1B, TMEM132C, GPR21,
CA6, UNC45B, CYP4F12, ITIH6, SCPPPQ1, CBLIF, MARCHF2, GUCY1A1, CCN3, RCVRN, FMOD, UGT2B7, GATA3, SYT15, MSANTD5, CIROP, SPMIP11, SPMIP9, TEX53, NHERF4, OR52P1, EZHIP, TEX13C, TERB1, DUSP29,
CCDC42, HNF1B, WNT11, IRF8, GGT5, ZNF436, RS1, GRXCR1, P2RY6, NRN1, HNF4A, OR51B5, ANXA13, PRG3, MOV10L1, COX8C, LRRC70, PLD4, FOXI2, NPFF, C1QTNF1, GOLGA7B, NHP2, CYSLTR1, PPP1R14D,
PRSS55, OR56A4, CALML6, IER5L, ABCC11, LPAR5, CROCC2, NUTM2A, TEX12, PAGE2B, LST1, FGF10, WFDC10A, HELT, CYBB, MUC17, CTAGE9, PKHD1L1, CXCR5, KLHL41, CAMK2A, SLC11A1, CYP2A6, CDH19, CCDC154,
PCDHGB5, FBXO39, P2RX7, PCDHGA2, RASGRP3, KCNK7, SAMD5, CRTAM, OR6J1, RGS4, LYPD5, LGALS14, PSTPIP1, LDLRAD1, IRX4, GPR62, GOLGA8J, GOLGA8M, GOLGA8R, NLRP14, PRSS22, ACRBP, IZUMO1R, NT5C1B, PRSS38,
ISX, ADRA1B, XCR1, FCRLB, AGBL4, AGAP5, PADI6, SSX3, LY9, LIN7A, ABCF3, MYO10, KIRREL1, KIF21B, OGT, BLTP3B, ZNF397, UGDH, NDOR1, MYO1F, C6orf132, ENPP3, KCNB1, YY1, TNNI3,
IL17RE, PPM1B, UNKL, MRPL15, MAGED2, SLC7A6, ZNF703, DYNC1H1, KLC1, RAB26, CEP170B, HSDL2, MC1R, DCLK3, ADH6, FLNC, OVCH2, DCST1, SALL2, COMT, RTEL1, CUTA, NECTIN3, ZIC3, DCTD,
SLC15A3, RANBP10, EPS15L1, ARHGAP12, UQCR10, SCAMP2, TBL3, NONO, MPV17L, LMLN, TMEM50B, ANKRD16, BCAP31, NEK11, PCNX2, ADAM15, LDOC1, TFRC, MBLAC2, SETDB1, SLC39A8, PKMYT1, FBXL18, NDUFA13, IGF2R,
FBH1, TRPV4, LIN9, SNTB2, SPRED3

Decreased expression (87):
- ABCB4 (ATP binding cassette subfamily B member 4)
- PCED1B (PC-esterase domain containing 1B)
- CDKL2 (cyclin dependent kinase like 2)
- INHBE (inhibin subunit beta E)
- DOC2B (double C2 domain beta)
- SEPTIN4 (septin 4)
- RTL10 (retrotransposon Gag like 10)
- CSDC2 (cold shock domain containing C2)
- NPIPA7 (nuclear pore complex interacting protein family member A7)
- TMEM81 (transmembrane protein 81)
- DIS3L (DIS3 like exosome 3'-5' exoribonuclease)
- RPRD1B (regulation of nuclear pre-mRNA domain containing 1B)
- CMTM2 (CKLF like MARVEL transmembrane domain containing 2)
- PTX3 (pentraxin 3)
- CD1D (CD1d molecule)
- SP100 (SP100 nuclear body protein)
- PIK3C2G (phosphatidylinositol-4-phosphate 3-kinase catalytic subunit type 2 gamma)
- ASB14 (ankyrin repeat and SOCS box containing 14)
- NAT16 (N-acetyltransferase 16 (putative))
- ETV2 (ETS variant transcription factor 2)
- PSCA (prostate stem cell antigen)
- GGN (gametogenetin)
- LRRC61 (leucine rich repeat containing 61)
- GABRD (gamma-aminobutyric acid type A receptor subunit delta)
- TLE6 (TLE family member 6, subcortical maternal complex member)
- MZB1 (marginal zone B and B1 cell specific protein)
- ACSS1 (acyl-CoA synthetase short chain family member 1)
- CPLANE2 (ciliogenesis and planar polarity effector complex subunit 2)
- DAPL1 (death associated protein like 1)
- CATSPERT (catsper channel auxiliary subunit tau)
- AVPR1B (arginine vasopressin receptor 1B)
- CAPN9 (calpain 9)
- CFAP45 (cilia and flagella associated protein 45)
- GCOM1 (GCOM1, MYZAP-POLR2M combined locus)
- KHDC1L (KH domain containing 1 like)
- STARD6 (StAR related lipid transfer domain containing 6)
- ABCD3 (ATP binding cassette subfamily D member 3)
- ARPC5L (actin related protein 2/3 complex subunit 5 like)
- SCYL1 (SCY1 like pseudokinase 1)
- KLHL13 (kelch like family member 13)
- TMEM203 (transmembrane protein 203)
- RAE1 (ribonucleic acid export 1)
- NKTR (natural killer cell triggering receptor)
- DECR1 (2,4-dienoyl-CoA reductase 1)
- KCTD7 (potassium channel tetramerization domain containing 7)
- OSER1 (oxidative stress responsive serine rich 1)
- ETV6 (ETS variant transcription factor 6)
- WDR72 (WD repeat domain 72)
- CAMTA2 (calmodulin binding transcription activator 2)
- ZNF730 (zinc finger protein 730)
- TOB1 (transducer of ERBB2, 1)
- MRPL33 (mitochondrial ribosomal protein L33)
- NPIPA5 (nuclear pore complex interacting protein family member A5)
- NLRP10 (NLR family pyrin domain containing 10)
- CCDC183 (coiled-coil domain containing 183)
- PCDHA13 (protocadherin alpha 13)
- ZMAT4 (zinc finger matrin-type 4)
- PCDHA6 (protocadherin alpha 6)
- JAG2 (jagged canonical Notch ligand 2)
- ADAMTS8 (ADAM metallopeptidase with thrombospondin type 1 motif 8)
- MMADHC (metabolism of cobalamin associated D)
- LSM4 (LSM4 homolog, U6 small nuclear RNA and mRNA degradation associated)
- ZNF791 (zinc finger protein 791)
- GNG3 (G protein subunit gamma 3)
- NIPSNAP3B (nipsnap homolog 3B)
- ARFGAP1 (ARF GTPase activating protein 1)
- PI4K2B (phosphatidylinositol 4-kinase type 2 beta)
- CHN2 (chimerin 2)
- CDCA8 (cell division cycle associated 8)
- ACVR2A (activin A receptor type 2A)
- TMEM233 (transmembrane protein 233)
- SLC4A3 (solute carrier family 4 member 3)
- CRB2 (crumbs cell polarity complex component 2)
- EEFSEC (eukaryotic elongation factor, selenocysteine-tRNA specific)
- AHNAK2 (AHNAK nucleoprotein 2)
- WDR41 (WD repeat domain 41)
- F2R (coagulation factor II thrombin receptor)
- ZNF451 (zinc finger protein 451)
- PLEKHA4 (pleckstrin homology domain containing A4)
- KIF20A (kinesin family member 20A)
- TDG (thymine DNA glycosylase)
- NKX1-2 (NK1 homeobox 2)
- C6orf136 (chromosome 6 open reading frame 136)
- GPRC5B (G protein-coupled receptor class C group 5 member B)
- PHACTR4 (phosphatase and actin regulator 4)
- BABAM2 (BRISC and BRCA1 A complex member 2)
- CAP1 (cyclase associated actin cytoskeleton regulatory protein 1)
